Organism: Homo sapiens
Source: CM4AI KOLF21J CRISPRi Gene Perturbation Atlas, Harmonizome

Up-regulated genes (275):
ABCB11, ACKR2, ACTR8, ADAM20, ADAMTS15, ADGRG1, AHSG, AIFM1, AKR1B15, ALOX15, ALX4, ANGPTL8, ANKRD13D, APBA3, APLNR, APOA5, APOBR, APOL1, AQP10, ARHGEF15, ARL13A, ARLN, ARX, ASGR1, ASIC3,
ATP5MC3, BET1L, BHLHA15, BMPR1A, BMX, BNIP3, BRAP, C20orf144, C2CD4B, C5AR2, CCDC198, CCDC83, CCL15, CDH5, CDHR3, CDKN1B, CDT1, CEACAM21, CEP290, CFAP54, CHI3L2, CILP2, CIMIP2B, CLCA4, CLEC6A,
CLNS1A, COMMD2, COXFA4L2, CPNE6, CTSL, CX3CR1, CXCR4, CYP17A1, DAND5, DCAF4L1, DDT, DEFB105A, DLST, DSCC1, DUSP18, DUSP29, EEF1A1, EFHD2, EIF3CL, ENTR1, EOLA1, ERVW-1, F2RL3, FATE1, FBXO30,
FHIT, FNDC1, FOLR3, FRG2C, FZD1, GART, GATA3, GIPC3, GJC2, GNA14, GOLGA6D, GOLGA6L4, GP1BB, GPD1, GPR183, GPR55, GPR85, GPX2, GRXCR2, GSTM5, GSTT2, GTF3A, GTF3C3, GTSF1, H4C11,
HDAC2, HIGD1C, HMX1, HORMAD2, HPS5, HSD17B10, HTRA4, IGSF8, IL1A, IL22RA1, IL23R, IL37, INTS4, IRX1, ITIH6, IZUMO3, KASH5, KAZALD1, KIAA2012, KLK6, KRT18, KRT78, KRTAP12-1, KRTAP5-11, KRTDAP,
LGALS4, LGSN, LHFPL7, LHX6, LOC114841035, LRRC38, LRRD1, LRRIQ4, LTB, LVRN, MAT1A, MEIG1, MEIS2, MEOX2, MGAT4D, MMP20, MRLN, MRPL58, MS4A18, MS4A6E, MSLN, MYO16, NACA, NBN, NCAPH,
NDUFC1, NKX6-1, NLRP1, NMUR1, NOBOX, NOMO2, NOTCH2NLR, NPPA, NPRL3, NR1H4, NT5C1B, NTMT2, NUTM2A, NWD1, NXF2B, NXPE1, OR2A2, OR2B6, OR2V1, OR51I2, OR56B1, ORM2, OSTC, OTC, PADI4,
PBOV1, PCDHB12, PDE1B, PEX2, PKD1L1, PLA2G12A, PNLIPRP1, POF1B, POTEJ, POU3F2, POU4F3, PRMT5, PRND, PRSS21, PRSS57, PSMD12, PTGDR, PXT1, QRSL1, RBFOX1, RHOA, RLN3, RMP64, ROM1, RP1,
RPA4, RPEL1, RPL12, RPL13, RPL24, RPL29, RPS12, RPS15, RPS16, RPS27A, RPS8, RTL9, S100A13, SACK1A, SAPCD2, SCAND3, SCGB1A1, SCGN, SDS, SELENOH, SEMA3G, SERINC4, SERPINB11, SFRP5, SGSM2,
SIX2, SLC17A3, SLC22A16, SLC25A41, SLC9D1, SLCO1C1, SLCO2B1, SMARCE1, SOWAHA, SPACDR, SPCS3, SPINK2, SPMIP11, SRL, SSB, ST6GALNAC4, STMN4, SULT1B1, SYT6, TAF9B, TAL2, TAS2R41, TCERG1L, TDRD1, TGM3,
TMEM132C, TMEM141, TMEM177, TMEM196, TMEM225B, TMEM71, TNC, TNFRSF9, TPT1, TRIM15, TRIM29, TSPYL6, TSSC4, TYR, UCP3, UGP2, VIPR2, WDR93, WDR97, WFDC13, ZAR1L, ZBED8, ZNF503, ZNF525, ZNF98

Silenced gene: MRPL53
